BOSUTINIB
Homo sapiens, PTMsigDB

Category: sites that change under a drug in P100 assays

Proteins with sites that go up (161):
- KRT75: S72 up
- CWC22: S829 up
- TBC1D15: S72 up
- RPLP2 (ribosomal protein lateral stalk subunit P2): S102 up
- RPS8: T130 up
- SCRIB: S23 up
- P57059: S575 up; T473 up
- PSD3: S1011 up
- PRP4K: S277 up
- WASL: S430 up
- RANBP2: S1509 up
- WRNIP1: S65 up
- LMNA: S404 up
- SNX1: S188 up
- STARD13: S154 up
- NPM1: S4 up
- GART: S796 up
- QARS1: S70 up
- HDLBP: S645 up
- MYO18B (myosin XVIIIB): S2495 up
- PPP1R35: S52 up
- SACK1H: S785 up
- VIM: S73 up
- SEC22B: S137 up
- CKAP5: S1861 up
- CDC42EP3: S144 up
- CAAP1: S312 up
- SQSTM1: S24 up
- CIT: S480 up
- SIPA1: S839 up
- AKAP13: S1565 up
- MPDZ: S1078 up
- CFL1 (cofilin 1): S3 up
- MED14: S617 up
- PJA2: S309 up
- CLN6: S31 up
- PDS5B: S1383 up
- UBTF: S389 up
- CHCHD6: S13 up
- DENND5B: S833 up
- ITGB4 (integrin subunit beta 4): S1474 up
- LARP4: S673 up
- VASP: S239 up
- MAP7D1: S399 up; S446 up
- ANO1: S221 up
- PCNP: T139 up
- UBA6: S951 up
- LMNB1: S391 up; S23 up
- TJP1: S178 up
- SAFB2 (scaffold attachment factor B2): S444 up
- COBL: S269 up
- ITPR3: S916 up
- FDX1: S63 up
- KLC2: S610 up
- CAP1: S308 up
- PDCD11: S926 up
- SH3BP5L: S362 up
- MARK3: S400 up
- CAMKK2: S495 up; S511 up
- RBM26: S127 up
- H1-2: S36 up
- SH2D4A: S315 up
- CD2AP: S510 up
- HIRIP3: S530 up
- NES: S325 up
- CEP135: S356 up
- OSBPL10: S209 up
- TFAP2A: S239 up
- LEMD2: S499 up
- DPYSL3: T509 up
- ARHGAP5: S1195 up
- LASP1: S146 up
- PPP1R12A: S507 up
- TLE1: S286 up
- RTN4: S181 up
- SAPCD2: S276 up
- TOP2B (DNA topoisomerase II beta): S1581 up
- DLG5 (discs large MAGUK scaffold protein 5): S711 up
- KMT2D: S2640 up
- MBOAT2: T474 up
- RPLP1: S101 up
- CCDC9B: S201 up
- PPIG: S687 up
- LRCH3: S415 up
- SLC4A1AP: S82 up
- BAD: S118 up
- CDCA3: S68 up
- REPS1: S143 up
- RSL1D1 (ribosomal L1 domain containing 1): S361 up
- SELENON: S13 up
- UBE2O: S515 up; S73 up
- FXR2: T411 up
- BBX: S243 up
- EEF2: S48 up; T57 up
- USP24: S1299 up
- MTA1: T564 up
- SF3B2: S309 up
- OSBPL11: S174 up
- CLIP1: S204 up; S348 up
- GIGYF2: S30 up
- HSPB1: S15 up; S78 up
- GEMIN7: T3 up
- PLEC: S21 up; S4382 up; S2361 up
- PXN: S533 up
- ZNF592: S1089 up; S322 up
- MAP4: S636 up
- PPFIBP1: S37 up
- HRC: S221 up
- NCOR1: S2184 up
- CARMIL2: S1381 up
- KCTD5: S29 up
- EIF3F: S258 up
- SIK2: S587 up
- PCNT: S1653 up; S1814 up
- DHX9: S449 up
- RBM15B: T532 up
- TNIK: S769 up
- SVIL (supervillin): S319 up
- SBNO1: S794 up
- ABCC1: S930 up
- TNS1: T775 up
- AFDN: S1107 up
- MEIS1 (Meis homeobox 1): S196 up
- EHD4: S129 up
- CAMKK1: S458 up; S475 up
- GON4L: S1255 up
- SREK1IP1: T146 up
- MAP1A: S1172 up
- ZNF777: S623 up
- EMD: S171 up
- ZC3HAV1: S284 up
- LIMCH1 (LIM and calponin homology domains 1): S875 up
- H1-4: S36 up
- IGF2R: S2409 up
- TYW3: S25 up
- SLCO4A1: S34 up
- VGLL4: S59 up
- UBAP2L (ubiquitin associated protein 2 like): S609 up
- CDK11B: S713 up
- UQCRC1 (ubiquinol-cytochrome c reductase core protein 1): S212 up
- TAB2: S524 up
- SMARCA5: S116 up
- SNX3: S72 up
- AJUBA: S79 up
- PWP1: S485 up
- TFAP2E: S246 up
- SMARCA4: S1417 up
- USP19: S183 up
- DSN1 (DSN1 component of MIS12 kinetochore complex): S58 up
- RBM15: S674 up
- MAGED2: S206 up; S218 up
- IRF2BP2: S15 up
- DOP1B (DOP1 leucine zipper like protein B): S681 up
- PLCG1: S1233 up
- H1-3: S37 up
- KCTD12: S185 up
- MAP1S: S731 up
- CD44: S697 up
- DNTTIP2: S381 up
- TGFB1I1: S403 up
- PLEKHF2: S16 up

Proteins with sites that go down (63):
- ACIN1 (apoptotic chromatin condensation inducer 1): S216 down
- ANLN (anillin, actin binding protein): S485 down
- ANXA2 (annexin A2): Y24 down
- BZW1 (basic leucine zipper and W2 domains 1): S411 down; S413 down
- CALD1 (caldesmon 1): S427 down; S656 down
- CDC42EP4 (CDC42 effector protein 4): S292 down
- CNOT12 (CCR4-NOT transcription complex subunit 12): S691 down
- DIP2B (DIP2 acetate--CoA ligase B (putative)): S100 down
- DTD1 (D-aminoacyl-tRNA deacylase 1): S197 down
- DTL (denticleless E3 ubiquitin protein ligase adapter): T429 down
- EIF3J (eukaryotic translation initiation factor 3 subunit J): S11 down
- EIF5B (eukaryotic translation initiation factor 5B): S113 down
- FBXO42 (F-box protein 42): S488 down
- GIT1 (GIT ArfGAP 1): S596 down
- HJURP (Holliday junction recognition protein): S412 down
- INAVA (innate immunity activator): S616 down
- IRS1 (insulin receptor substrate 1): S1101 down
- LIG1 (DNA ligase 1): S51 down
- LRRFIP1 (LRR binding FLII interacting protein 1): S120 down
- MAP1B (microtubule associated protein 1B): S1400 down
- MARCKSL1 (MARCKS like 1): T148 down
- MATR3 (matrin 3): S188 down
- MET (MET proto-oncogene, receptor tyrosine kinase): T977 down
- MVB12A (multivesicular body subunit 12A): S232 down
- MYH9 (myosin heavy chain 9): S1943 down
- NELFE (negative elongation factor complex member E): S115 down
- NPHP4 (nephrocystin 4): S142 down
- NUMBL (NUMB like endocytic adaptor protein): S224 down
- PARD3 (par-3 family cell polarity regulator): S174 down
- PARN (poly(A)-specific ribonuclease): S163 down
- PATL1 (PAT1 homolog 1, processing body mRNA decay factor): S233 down
- PDCD5 (programmed cell death 5): S119 down
- PGM1 (phosphoglucomutase 1): S117 down
- PHF8 (PHD finger protein 8): S1021 down
- PHLDB1 (pleckstrin homology like domain family B member 1): S430 down
- PJA1 (praja ring finger ubiquitin ligase 1): S70 down
- PKP3 (plakophilin 3): S314 down
- PPFIA1 (PPFI scaffold protein A1): S763 down
- PPP1R13L (protein phosphatase 1 regulatory subunit 13 like): S395 down
- PUM1 (pumilio RNA binding family member 1): S209 down
- RBL1 (RB transcriptional corepressor like 1): T340 down
- RC3H2 (ring finger and CCCH-type domains 2): S808 down
- RFC1 (replication factor C subunit 1): T506 down
- RIPK2 (receptor interacting serine/threonine kinase 2): S393 down
- RNF113A (ring finger protein 113A): S6 down
- SAMHD1 (SAM and HD domain containing deoxynucleoside triphosphate triphosphohydrolase 1): T592 down
- SEPTIN7 (septin 7): T426 down
- SF3B1 (splicing factor 3b subunit 1): T211 down
- SLAIN2 (SLAIN family member 2): S366 down
- SRRM1 (serine and arginine repetitive matrix 1): S874 down
- SRRT (serrate, RNA effector molecule): S51 down
- SRSF11 (serine and arginine rich splicing factor 11): S483 down
- STIM1 (stromal interaction molecule 1): S575 down
- SYTL2 (synaptotagmin like 2): S493 down
- TERF2IP (TERF2 interacting protein): S203 down
- TFAP4 (transcription factor AP-4): S124 down
- TLN1 (talin 1): Y1116 down
- TNIP1 (TNFAIP3 interacting protein 1): S442 down
- TRA2B (transformer 2 beta homolog): T201 down
- TRIM33 (tripartite motif containing 33): S1119 down
- TTK (TTK protein kinase): S821 down
- ZFC3H1 (zinc finger C3H1-type containing): S949 down
- ZNF146 (zinc finger protein 146): S207 down

Proteins with sites that go both ways (8):
- AHNAK (AHNAK nucleoprotein): S93 down; S4850 up; S3220 up
- SEPTIN9 (septin 9): S85 up; T49 down
- DYNC1LI1 (dynein cytoplasmic 1 light intermediate chain 1): S510 up; S405 down
- RTKN (rhotekin): S529 up; S520 down
- SRRM2 (serine/arginine repetitive matrix 2): S2449 up; S1179 up; S440 up; S924 down
- BCLAF1 (BCL2 associated transcription factor 1): S268 up; S496 down
- IRF2BPL (interferon regulatory factor 2 binding protein like): S13 up; S659 down
- ZC3H18 (zinc finger CCCH-type containing 18): S868 up; S534 down
